Gene set: GSE184479_3_v_2_aim2_mouse
Species: Mus musculus (genes given as human orthologs)
Database: Harmonizome dataset RummaGEO Gene Perturbation Signatures
Description: na㯠cd4+ cells spleen wt mice cell (control) wild type (tn) vs aim2 ko cd4+ cells cultured treg conditions 2 days stimulated (2 days) / regulatory (treg) (RummaGEO, )
Study: GSE184479
Link: https://rummageo.com/term-search?q=GSE184479
Set type: gene perturbation
Association: gene-gene perturbation associations by differential expression of genes across RNA-seq samples from NCBI GEO
Measurement: gene expression by RNA-seq

Increased expression (838):
KPNB1 SLC35A4 PHF19 SPDL1 DCTPP1 MRPS6 USP1 TUBB4B FRRS1 CMSS1 NDUFA12 SMTN SKA1 CHLSN CDCA3 G3BP1 E2F8 APIP TTF2 TRIP12 ANP32E BIRC5 SLC1A5 ELOB TTC27
MCM3 GEN1 ZDHHC6 DRG2 UBOX5 NACC1 SUV39H1 GTF2H5 SEPHS2 SF3B3 FKBP1A AK2 ISM1 GPR68 NDUFB2 SMARCC1 TMEM147 HNRNPLL EIF1AD TRIM28 IL2RB CSNK2B SF3B5 THOC7 MRE11
PACSIN2 WDR3 HMGB1 TM9SF4 EXOSC10 CARM1 SELENOH PA2G4 RFC2 ALCAM RPP14 TACC2 TADA2A SLC7A6 GPHN PGM1 DIP2C NAP1L1 CDC20 LAMTOR1 SOAT1 DHRS9 PPFIBP1 TAF2 SMYD2
MRPL4 SGO2 SLC16A10 ZMYND19 RANBP1 ARHGAP21 SKA3 IMPA2 KIF20A UGDH ZDHHC2 RAPH1 ERCC6L PTPRS CEP55 NHP2 ACTG1 DDX56 TIMM8A TPI1 GNAS CDCA7 NEIL3 PPIA CDC25A
MRPS5 CDV3 PRMT1 CIT NOL12 PRORP NUP43 GINS2 CENPS KNTC1 ZNF367 NEDD8 RRM2 PRMT5 APEX1 TRIP13 MRPL27 MYBL2 COPS3 POC1A CISH SPC24 METAP1 MCM2 MRPS11
LPGAT1 POLD2 GINS1 OLA1 LDHA LYPLAL1 FANCD2 NEDD1 LRP8 GMDS NAA50 DPY19L1 HMGB2 MIS18BP1 TEAD1 KCNK5 RNF141 DYRK3 CKAP5 HELLS PELP1 MCM6 ZWINT PPM1G EIF3D
CENPK HEATR1 NEU3 NOM1 SUPT16H PMF1 NPHP1 PLP2 CCDC63 EMC8 TAF11 QARS1 NOL9 GTSE1 FGF2 DIS3 TOMM6 NCF1 UTP6 NOP9 CSE1L DCPH1 NDUFAF2 PSME3 SQLE
TUBB HNRNPAB UCK2 PLOD2 PHB1 MMS22L SLC12A4 CDK1 IRAG2 PCBP1 PDCD11 POLR1G CDCA2 HIRIP3 PSMD12 CEP89 TUBA1C HEATR3 NUP205 ZNF106 TMEM109 RPL7L1 TTK LSM6 CAPG
PITRM1 UBE2C SLC43A3 EIF4A1 MND1 SEC13 ENPEP ANAPC15 PDS5A XPNPEP1 CANX CBX5 ELOF1 NTMT1 CENPC DHDDS TRIM37 CDC6 GNL2 CASP8AP2 UTP4 ANP32B RAD51AP1 CENPE PLAA
RHBDD3 MRPL11 NOLC1 BRI3BP NUCB1 SPC25 NUP42 MTMR9 VCP KARS1 VDAC3 DHCR24 LMNB1 CCNB2 NSD2 NEK6 ABCE1 EIF5A ATP2B4 RNF26 CENPN POP1 ST6GALNAC4 WDHD1 NUP88
CAPZB NDC1 BCL2L1 PARP1 PSMD2 TCF19 RRP1B GSPT1 CYP20A1 ENOX1 ATP6V1A DNAJC19 METTL1 ATIC ACTR1B LUZP1 AHCY ATP13A3 PPAN KNSTRN ARHGAP11A IDE UBE2G2 COX5A MKI67
IMPDH2 PTRH2 VDAC1 CHAF1A PSMD6 PMEPA1 EIF3A DNAJC9 GALNT3 SNRPD2 FH AATF NCAPH2 SLC75A1 NUDT1 BLMH NCAPD2 CTPS1 SLC39A8 HOOK1 PDAP1 HMBS YDJC SNRPB SLC22A15
DDX21 MSL3 GLO1 PSMC2 SYNGR2 SLC35B2 ABCF1 KPNA2 ABCF2 PDLIM5 PPIH VDAC2 RFWD3 KIF14 NDUFB8 AGPAT5 GNAQ HINT1 QRSL1 LPXN APH1A TROAP ZWILCH CDC25C C6orf89
MCM10 SYCE2 BUB1B PSMC1 TIPIN TPST1 ATP5F1B ATP2A2 TUBA1B MRPL16 VCL NONO CAD TEDC1 NUF2 DHFR KNL1 YWHAE RFC1 CUL5 ARPC4 MTREX MED22 ALAS1 RACGAP1
POLD1 CENPP POLE3 EXOSC9 NDUFS8 HMGN2 RRP12 KIF23 CD40 MRPL12 LRPPRC SLC29A1 ARHGAP19 ABCB1 RCC2 XPOT C19orf47 TOMM40 KIF20B TGS1 SLC12A2 NUP107 COMT CLUH PGK1
ATP5F1A GINS3 PPHLN1 RBBP7 GFM1 SDHD FAM120A MTBP CNOT9 SRSF4 EIF2B1 NFAT5 XRCC5 FANCM ELP3 BRCA1 GNL3L PAXIP1 THG1L TIMM22 PRR11 NSL1 JPT2 TONSL EGR2
KDM8 BCAT1 MED9 SNRPA SLC25A39 MTDH UBAP2 GOT2 FANCA NDUFV1 PSMC4 NOC4L UNG GAR1 VPS36 SESTD1 PEBP1 JPT1 AIMP2 EFHD2 UHRF1 GMNN PGAM5 CENPH SNRNP25
TPM3 E2F1 XKR5 CKS1B PSMD7 NUP93 MARCHF8 DDX28 MYO1C ABHD17A DDX39A SLC9B2 SYNPO EIF3L GPR83 ADAM9 TENT4A SSR4 TRMT5 JADE3 FBXW8 PTMA OTUB1 GINS4 PRIM1
ETFB CDCA7L PDHA1 EIF4G1 ACP1 COPB2 TXN LAMC1 USP46 DERA NSMCE2 NCAPG2 MRPL19 CDC42BPB VARS1 LIG1 CSTF2 KIAA1191 FAR1 PIWIL4 PSMD3 TKT PSMB7 CIAO2A ITGAV
IPO11 PRIM2 RAD51 GCSH NDUFC2 ZCCHC17 CTSZ SLC25A5 RPS26 ATP5ME ESCO2 TREX1 BRIP1 METRN YIF1B PPAT SYNCRIP IL2RA EXTL3 UTP14A NVL RPN1 SF3A3 CCNB1 C1QBP
CKAP2L AAAS HROB NDUFS2 ESPL1 KIF18B FBN1 ANAPC5 TOP2A TCP1 PPP1R14B CERS5 IFT74 ACACA SLC9A5 FOXM1 MYO16 PPP1R7 EIF3B PCLAF PIGR CHTF18 RIF1 HSPA14 MRPL17
SSRP1 PHACTR2 CORO1C H1-5 SHMT1 WDR77 BORA RNASEH2B NUP188 ACLY NDUFA10 SMYD5 RRM1 HDLBP SHCBP1 RILPL2 OIP5 NSUN2 LONP1 ALYREF PLK1 CNOT6 MAD2L1 METAP2 CLNS1A
COX17 CCNF ARHGDIA MDFIC CTC1 SERBP1 CDC45 TMEM242 ERP29 CYC1 CENPM ANXA2 DBI PRELID3B WDR76 SGO1 NUP62 CDCA5 EPRS1 GART GALK1 GNB1 RPRD1B MTPN PSMC5
MRPL45 RTKN NUTF2 TNFRSF11B PRPF31 SMC2 ECT2 BARD1 NCS1 SAMM50 GUK1 HSPB7 ACTL6A RGS16 MELK NCAPH SAE1 RPN2 CCL1 CNDP2 TLCD1 FEN1 SAPCD2 IFT57 AIDA
HMMR PRDX2 BRCA2 CUL7 CDC123 SRM C11orf86 KIF2C ATP5MC1 IFT22 WDR5 CCT2 COX5B BUB1 FTSJ3 UBA2 TNFRSF13B TBC1D7 TOPBP1 EEF1G MRPS31 NUSAP1 UBE2L3 PPIE SEH1L
MTHFD1L APEX2 ECPAS UQCR10 BCL2L2 INCENP NPLOC4 BOLA3 CTSC TICRR SF3B2 NELFE SKIC8 XPO5 PTPA TUBG1 DCLRE1A MYO5A STMN1 IPO5 FBL AP1S1 EIF2B5 AIMP1 SOCS2
MTHFD1 NOP16 NUP85 CCNA2 THOP1 SNRNP40 NUBP1 DSTN MAP4 RPIA FASN RHOQ DUSP22 HASPIN FBXO5 EFTUD2 C5orf15 SKIC3 SNRNP35 KIF11 G2E3 PWP1 PASK MTFR2 CD2BP2
CRADD EXOSC2 RAD54L TSEN34 NEK2 E2F3 COPS6 C4orf46 DKC1 CPSF4 NUP160 TACC3 EIF4H CDK2AP1 CFDP1 PSMA5 PSMD13 PRPF19 E2F4 CD44 BYSL ST6GALNAC6 SENP1 MYEF2 PSMD1
DLGAP5 TXNRD1 STK35 HNRNPU MXD3 BAG1 FZR1 PTPN11 WDR12 PRPF4 CDC5L NUDCD2 TFDP1 SLC25A13 PTGES3L FHAD1 PRC1 NFKB1 RBPJ DENR NDUFS1 FTSJ1 IFT122 PGAM1 HIBADH
RCL1 COMMD1 HNRNPA3 CTNNA1 EME1 YBX3 LMAN1 ANKRD49 MYBBP1A TK1 BTAF1 RWDD1 GLRX5 KIF15 HMOX2 EGLN3 MLLT1 NUP155 CRYZ UBA1 ASF1B RBM19 CDKN3 NAA40 ACAD9
SMARCA4 ERH IFT43 SPAG5 RTCB DDB1 PHGDH EXO1 H1-0 TIMM50 CENPF GMFB POLDIP2 DRG1 DUT SANBR CHAF1B SFXN1 KNOP1 NT5DC2 ATAD5 PPIP5K2 TSLIG3A ERGIC1 PES1
WEE1 ACSL5 PFAS COPS5 DDX1 UMPS GSTCD ANLN NDUFB1 COX7B CEP43 MCM7 PEX19 MDH2 HDGF CHCHD4 POLA1 EML4 RPS27L ME2 ADSL SLC25A4 POLE ECD INTS7
FPGS RCC1 PABPC4 PUS7 SELENOI INTS2 CPSF6 RDX NCAPG MIF TYMS H3C1 PMPCA NF2 TPX2 SCARB1 PDZD11 SIVA1 SNRPF DGKH TBL3 PKN3 FBXW9 CDCA8 ACO2
RNASEH2A PRDX4 MCM5 NUP133 IDI1 MRPL2 SEPHS1 NOC2L KIF22 RFC5 FANCI INTS9 WDR48

Decreased expression (899):
A3GALT2, AAK1, AAMP, ABCA7, ABCB9, ABCC5, ABCG8, ABR, ABTB2, ACAD10, ACAP1, ACAP2, ACBD3, ACOXL, ACP3, ACP5, ACSS1, ACSS2, ACTN1, ACYP1, ADAMTS10, ADAMTS14, ADAMTSL4, ADCY6, ADGRE5,
ADIG, ADRA2A, ADRB2, AFAP1, AGER, AGRN, AGTRAP, AIM2, AKAP10, AKAP8L, AKNA, AKR7A2, ALDH4A1, ALDH8A1, ALKBH4, ALS2CL, AMPD3, ANKS3, ANO8, AP1M2, AP3M2, AP5Z1, APP, APPL2, ARAP1,
ARC, ARHGAP29, ARHGAP4, ARHGAP45, ARHGEF1, ARHGEF18, ARID1A, ARID3B, ARID4A, ARID4B, ARL4D, ARL5C, ARL6IP5, ARMCX2, ARRDC2, ART3, ART5, ASAP1, ASCL3, ATF7IP, ATN1, ATP1B3, ATP6AP1, ATP6V0A2, ATP8A1,
ATXN7, AUH, AVIL, AXIN2, B3GAT2, B4GALNT1, BAIAP3, BBC3, BBS2, BCAT2, BCKDHB, BCL7B, BCL9L, BICD1, BICRA, BIN2, BLOC1S1, BLTP1, BLVRB, BRD1, BRD2, BRPF3, BTBD6, BTG2, C12orf57,
C15orf61, C16orf96, C19orf38, C1QA, C1QB, C22orf39, C2CD2, CACNB1, CARD6, CASC3, CBR1, CBX4, CBX7, CCDC28A, CCDC30, CCDC8, CCDC82, CCDC88C, CCDC93, CCM2, CCNDBP1, CCNL1, CCNL2, CCNT2, CCPG1,
CD1D, CD247, CD27, CD3D, CD3G, CD68, CD84, CDC42BPG, CDC42EP3, CDC42SE2, CDH24, CDK13, CDK2AP2, CDKN1B, CDKN1C, CDKN2AIP, CDON, CEP63, CERS6, CFAP47, CFP, CHKB, CHRNA2, CHRNB2, CHST10,
CIART, CIROZ, CITED2, CIZ1, CLEC4E, CLIP2, CLK4, CLVS2, CNBD2, CNGA1, CNPPD1, COL11A2, COL23A1, COX14, COX7A2L, CRACD, CRTAM, CTDSP2, CTPS2, CTSA, CTSD, CTSL, CXCR4, CXorf65, CYB561D1,
CYLD, CYP2S1, CYRIA, CYTH1, CYTH2, D2HGDH, DAAM2, DAND5, DAPL1, DAPP1, DBNDD2, DCAF11, DCP1B, DCUN1D3, DDB2, DDX5, DEDD2, DENND3, DENND4C, DENND5A, DGKA, DIPK1C, DISP1, DMBT1, DNAAF9,
DNAH14, DNAH8, DNAJB1, DNAJB9, DNM2, DOCK10, DOP1A, DOP1B, DPP10, DTX1, DUSP1, DUSP23, DUSP28, DZIP1, E4F1, ECM1, EDEM1, EDEM3, EGLN2, EHBP1, EHD3, EID1, ELF1, ELOVL5, EMID1,
EML5, ENPP1, ENPP2, ENPP5, ENTPD5, ENTREP3, EPAS1, EPB41, EPB41L1, EPC1, EPSTI1, ERCC5, ERP27, ESYT2, ETV3, EVL, EXD2, EYA2, EZH1, F12, FAAH, FAM117A, FAM13B, FAM168A, FAM193B,
FAM234A, FAU, FBP1, FBRS, FBXL12, FBXL22, FBXO7, FBXW4, FCHO2, FCHSD1, FGD3, FILIP1L, FOS, FOSB, FOXA1, FOXC2, FOXJ2, FRAT2, FRY, FYB1, GAB3, GABBR1, GADD45A, GALC, GALNT4,
GALT, GCC1, GGA1, GGT5, GIGYF1, GIGYF2, GIMAP4, GLIPR1, GLIS3, GMFG, GNGT2, GNPTG, GPBP1L1, GPD1L, GPR108, GPRASP1, GPRC5B, GPS2, GPSM1, GPSM3, GRAMD1A, GRIN3A, GRINA, GRM6, GSDMD,
GSN, GTF2I, H1-2, H2AC20, H2AC25, H3-4, H6PD, HAL, HCFC1R1, HCST, HDHD5, HECA, HELZ2, HES6, HEXA, HEXIM1, HID1, HLA-DOB, HOXA3, HOXA5, HOXA6, HPS1, HPS3, HPS5, HRH2,
HSD11B1, HSD17B11, HSD17B8, HSPA1A, ICOSLG, ID2, IER5, IFI27L2, IFT80, IGF2BP1, IKBKB, IKBKE, IL11RA, IL17RA, IL36R, IL7R, IMPDH1, IMPG2, INAFM1, INPP1, INPP4A, IP6K2, IQCE, IQCN, IQGAP2,
IQSEC1, IRAG1, IRAK3, IRF2, IRF7, IRF9, IST1, ITCH, ITGA1, ITGA7, ITGB3, ITGB7, ITK, ITM2B, ITPR2, ITSN2, JAG2, JAK1, JAKMIP1, JUNB, JUND, KBTBD11, KCNC1, KCNMB4, KCP,
KDM3A, KDM4C, KDM7A, KHDC3L, KHNYN, KIAA0040, KIAA2013, KIF21B, KIFC2, KIZ, KLF11, KLF2, KLF4, KLHDC1, KLHL18, KLHL3, KLHL5, KLHL6, KLK8, KLRG1, KMT2E, KMT5B, KRABD3, L1CAM, LAPTM5,
LATS2, LDHB, LDLRAP1, LEF1, LEMD2, LENG9, LETM2, LETMD1, LGALS4, LGALS8, LIMD2, LIME1, LIMK2, LIPA, LMBR1L, LMNTD1, LOC124904660, LPAR2, LRATD2, LRCH4, LRIG2, LRRC1, LRRC23, LRRC71, LYPD3,
LYPD6B, LYST, MADD, MAF1, MAFB, MAML2, MAML3, MAN1C1, MAN2A2, MAP1LC3B, MAP2K6, MAP3K14, MAP4K2, MAP4K3, MAPK14, MAPK8IP3, MAPRE3, MAST3, MATK, MAU2, MCL1, MCTP2, MEF2B, MEIS3, METAP1D,
MEX3B, MFHAS1, MIA3, MICALL1, MKNK1, MLLT10, MLXIP, MMP15, MOCOS, MON2, MOSPD1, MPND, MPPE1, MPRIP, MROH1, MROH2A, MSS51, MTSS2, MUC3A, MYLIP, MYO18A, MYO1F, MYOM3, N4BP2L1, NACAD,
NAT14, NCK2, NCKAP5L, NDRG3, NDUFA6, NEK3, NEMP2, NFE2, NFKBIZ, NHSL1, NLK, NMB, NMI, NOD1, NOD2, NPC2, NPFF, NRBP1, NRG2, NSD3, NSG2, NTRK3, NUDT17, NUMB, NXF1,
OAS3, OAZ2, OCEL1, OR2H2, OR2W1, OR4P4, OR4Q3, OS9, OSBPL5, OSBPL9, OTOA, OTUB2, OTUD1, OTUD5, OVGP1, P2RX4, P4HTM, PACS2, PADI3, PAK1, PAN2, PAN3, PANK4, PAPSS1, PARP10,
PARP16, PARP4, PARP6, PARP8, PATJ, PBXIP1, PCDHA6, PCF11, PCMTD1, PCNX1, PDE1B, PDE3B, PDE8A, PDK1, PDLIM1, PEA15, PELI1, PERM1, PFDN5, PFKFB4, PGAM2, PGAP1, PGAP6, PGBDF, PHACTR1,
PHF1, PHF20L1, PHF21A, PHYH, PHYHD1, PIK3CD, PIK3IP1, PIK3R5, PKD1, PLAT, PLCB2, PLCL2, PLD3, PLEKHA5, PLEKHA6, PLEKHA7, PLEKHG3, PLEKHM1, PLEKHN1, PLIN2, PLK2, PLOD1, PLPPR3, PMEL, PNISR,
PNPLA7, POGZ, POLR3GL, PPCDC, PPM1H, PPOX, PPP1R13B, PPP1R15A, PPP1R21, PPP1R37, PPP2R5A, PRF1, PRKCQ, PRKCZ, PRR14, PRSS53, PRXL2C, PSAP, PSMB11, PSTPIP1, PTPDC1, PTPN18, PTPRE, PTPRN, PTPRT,
PTTG1, PUM1, PXYLP1, QTGAL, RAB20, RAB24, RAB4A, RABAC1, RAC2, RAD9B, RALGAPA2, RALGAPB, RALGPS1, RALGPS2, RAPGEF2, RAPGEF4, RASAL3, RASGRP2, RASSF1, RAVER2, RBM24, RCN3, RELCH, RELL2, RERE,
RESF1, RETREG2, RETREG3, REXO1, REXO5, RFLNB, RFX2, RGMB, RGS11, RGS14, RHBDF2, RHBDL3, RHOBTB2, RIGI, RIMS4, RIN3, RIPOR2, RMC1, RNF122, RNF144A, RNF166, RNF167, RNF213, RNF32, RNF38,
RNF43, RPL13A, RPL17, RPL21, RPL38, RPLP2, RPS10, RPS11, RPS13, RPS15, RPS16, RPS19, RPS21, RPS23, RPS24, RPS27A, RPS28, RPS29, RPS6KL1, RPS7, RSAD2, RSBN1, RTN4RL1, RUFY2, RUSC1,
S100A11, SAP25, SARAF, SATB1, SBF1, SCG5, SCMH1, SCML4, SCP2, SDCCAG8, SEC22C, SELENOP, SELENOW, SEMA4A, SEMA4F, SENP7, SERPINI1, SERTAD1, SESN1, SETD4, SEZ6L2, SH3GLB2, SH3KBP1, SH3PXD2A, SHARPIN,
SHFL, SHISA5, SHLD1, SIDT1, SIK1, SIPA1L1, SIPA1L2, SIPA1L3, SIRT7, SIT1, SKAP1, SKIC2, SLAIN1, SLAMF6, SLC12A7, SLC12A9, SLC25A23, SLC25A27, SLC25A45, SLC26A11, SLC2A3, SLC35B3, SLC46A3, SLC49A4, SLC52A3,
SLC8B1, SLC9A9, SLFNL1, SLPI, SMAD4, SMAD7, SMARCA2, SMC1B, SMG9, SMIM38, SMURF2, SNAI1, SNX14, SNX33, SOCS3, SORBS3, SORL1, SOS1, SOX8, SP100, SP4, SPATA2L, SPATS2L, SPG7, SRMS,
SS18L1, ST3GAL6, ST7L, ST8SIA4, STAR, STAT4, STIM1, STK25, STK4, STRIP1, SVEP1, SYNE2, SYNE4, SYNJ2, SYTL2, TACC1, TAF8, TAGAP, TBC1D17, TBC1D22B, TBC1D2B, TBK1, TBX6, TCF7, TCHP,
TDRD7, TDRP, TECPR1, TESPA1, TFCP2, TGFB1I1, TGFBR3, THEMIS, TINCR, TIRAP, TK2, TLE5, TM6SF1, TMEM106A, TMEM191C, TMEM234, TMEM265, TMEM276, TMEM43, TMEM63A, TMEM63B, TMEM71, TMEM72, TMEM81, TMEM87B,
TMEM9, TMIE, TMOD4, TMPRSS2, TMSB10, TMUB2, TNFAIP3, TOB1, TPRG1L, TRAF1, TRAF3IP2, TRAF5, TRAT1, TRIM14, TRIM26, TRIM62, TRIM65, TRIP11, TRIP6, TSC22D3, TSLIG3C, TSPO, TSPYL1, TSSK1B, TSSK3,
TTC17, TTC28, TTC38, TTLL3, TUBGCP3, TUT7, TXLNG, TXNIP, TYK2, TYROBP, TZMP1, UBAC2, UBE2H, UBXN6, UCK1, UCKL1, ULK2, UNC5A, USE1, USF1, USF2, USP19, USP25, USP28, USP32,
USP35, VAMP2, VEPH1, VEZF1, VIPR1, VPS11, VPS28, VRK1, VWA3B, WBP1, WBP2, WDFY2, WDR13, WDR37, WDR91, WDR97, WFIKKN1, WHAMM, XAB2, XYLT2, YIPF3, ZBTB16, ZBTB2, ZBTB4, ZC3H7A,
ZCCHC7, ZDHHC17, ZFAND2B, ZFP2, ZFP36L2, ZFYVE1, ZGPAT, ZHX3, ZMYM2, ZMYND11, ZNF12, ZNF263, ZNF276, ZNF317, ZNF354C, ZNF592, ZNF597, ZNF652, ZNF707, ZNF746, ZNF831, ZNRF1, ZSCAN10, ZSWIM6
